Organism: Rattus norvegicus
Source: Enrichr library DrugMatrix
Set type: genes differentially expressed in rat or human cells and tissues after a compound
Resource: https://ntp.niehs.nih.gov/drugmatrix/

Up-regulated or higher (289):
Abcb10, Abhd18, Abtb2, Acaa2, Acadl, Acadm, Acadvl, Acox1, Acss2, Adamts1, Adm, Auh, Alas2, Aldh6a1, Alox15, Ankmy2, Anp32e, Apoe, Apoo, Aqp7, Arid2, Arl6ip5, Arl8b, Atp1b1, Atp5f1a,
Atp5f1c, Atp5mc3, Atp5po, Atp6v1h, Bag2, Bag3, Baiap2, Bcas2, Bckdhb, Bfar, Bles03, Bmp1, Brpf1, Bud31, Bzw2, C1qb, C1qc, Ca14, Casq2, Ccng1, Cd36, Cdc42ep4, Cdip1, Cdkn1a, Cebpd,
Ciapin1, Cisd1, Cisd2, Clpx, Cnppd1, Cox14, Cox7b, Cpt1a, Cpt1b, Cpt2, Crat, Creg1, Crybb1, Cs, Csrp3, Ctsl, Ctss, Cyp2e1, Ddc, Ddit4l, Decr1, Dgat2, Dhrs1, Dram2, Dusp2,
Ece1, Echdc2, Eef1b2, Egln1, Eif4ebp1, Eif5, Emc2, Emc3, Enc1, Ephx2, Etfb, Ezr, Fam107a, Fam162a, Fbxo9, Fech, Fgl2, Fhl1, Fitm2, Fkbp5, Fos, Fundc1, G0s2, Gal, Gatad2b,
Gbe1, Gda, Glul, Gpc1, Gpcpd1, Gpha2, Gpihbp1, Grm7, Hadh, Hadhb, Hbs1l, Herpud1, Hmgn3, Hmox1, Hprt1, Hspa4, Hspb7, Id1, Idh3g, Ier2, Ifngr1, Igfbp3, Immt, Irx4, Itga7,
Ivd, Ivns1abp, Junb, Kgd4, Klf15, Klf9, Klhl41, Lamp1, Laptm4b, Lcn2, Ldaf1, Ldb3, Lgals3, Lmod2, LOC120101643, LOC494529, Lrg1, Lypla1, Lyve1, Maf1, Map2k1, Mat2b, Mcee, Mdh1, Mdh2,
Mfn2, Mgst1, Mlycd, Mpp1, Mrfap1, Mrpl15, Mrpl42, Mrps27, Mrps7, Myl3, Mypn, Napa, Ndrg1, Ndufb11, Nfe2l2, Nit2, Nnt, Npm1, Npy, Npy4r, Nudt4, Nudt7, Oas1k, P4ha2, Pacsin3,
Park7, Pbld1, Pdk4, Pdlim3, Pdlim5, Pdp1, Pdrg1, Perp, Pgap6, Phb2, Pigu, Pkig, Pla2g4a, Plbd1, Pln, Pnpla2, Pola2, Ppp1cb, Ppp1r3c, Ppp2ca, Prodh1, Prph, Psma6, Psmd12, Ptgr2,
Ptp4a3, Ptpn11, Pyroxd2, Qsox1, Rab11b, Rab11fip5, Rapgef5, Rasl10b, Rbbp7, Rbm3, Rbpms, Rd3l, Rec114, Retsat, Rexo2, RGD1564906, RGD1565889, Rhot1, Rnase4, Rnf10, Rock2, Rps20, Rrp7a, Rtl8a, S100a1,
S100a9, Scp2, Selenop, Sesn1, Slc16a1, Slc19a1, Slc22a3, Slc25a20, Slc25a4, Slc3a2, Slc4a1ap, Slc7a12, Slc7a6, Slpi, Smim3, Sorbs1, Sorbs2, Spsb1, Srsf5, Stard7, Stat3, Stmp1, Sult1a1, Sumo3, Swi5,
Tcp11l2, Terf2ip, Thtpa, Timp4, Tln2, Tmem11, Tmem147, Tmem150a, Tmem252, Tmem256, Tmem50b, Tnfrsf12a, Tnrc6a, Tns1, Tpcn1, Tpd52l1, Tsc22d1, Tsc22d3, Tspan3, Tst, Txndc12, Txnip, Uba2, Ube2b, Ube2g2,
Ucp2, Uqcrh, Usp28, Vamp5, Vezf1, Vwf, Wbp1l, Wbp2, Ybx1, Ybx3, Ypel3, Zfand6, Zfp36, Zfp36l2

Down-regulated or lower (311):
Rhoc, Mybpc3, Stmn1, Calm2, Vim, Ibsp, Ptgis, Cxcl12, Sparcl1, Hspb6, Samm50, Pts, Pxdn, Hhatl, Marcks, Dars1, Cdv3l1, Tnni3k, Fth1, Lamtor1, Rangrf, Irf7, Ndufb10, Tnni3, Pkp2,
Irf2bpl, Pecr, Sparc, Pi4ka, Tmed2, Abi3bp, Tmem50a, Dot1l, Cyb5b, Wsb2, Postn, Tpm4, Csrp1, Ndufa5, Mbd3, Cxcl9, Zeb1, Obscn, Prdx1, Rps11, Cfl1, Selenow, Timm17a, Pabir1, Lgals3bp,
Tcf4, Fkbp1a, Gpx3, Mef2a, Eef2, Lamb1, Sptbn1, LOC690109, Rpl23, Aoc3, Rpl12, Cox8b, Rgs5, Sh3bgr, Pkdcc, Rps15, Tpt1, Smad5, Tbca, Tfam, Adora3, Rcn3, Hspb8, Nexn, Ldha,
Myadm, Babam2, Ttn, Tigar, Col6a3, Arl2bp, Dnaaf9, Lrpprc, Tagln2, Il2rg, Slain2, Slco2b1, Plxnd1, Arap1, Actn2, Bri3, Cav1, Ccl5, Fbxw5, Wdr83os, Nfib, Serpinh1, Tmem14c, Kdelr2, Ets1,
Fblim1, Col5a1, Ehd1, Pcsk6, Ltbp4, Igfbp5, Arf4, Inha, Bola3, Slc38a2, Sod2, Nid2, Pacsin2, Chordc1, Timm21, Eln, Mpc1, Enpep, Cog2, Alas1, Acta2, Sub1, Atp6v0e2, Psmb3, Ifit2,
Raly, Fam120a, Mgp, Agrn, Cavin1, Cops9, Tln1, Cd74, Akt2, Niban2, Adamtsl4, Rcan2, Atp5mc2, Ldhb, Pgk1, Shank3, Penk, Mfap5, Ccl2, Ndufs7, Ndufb7, Dlat, Tsc22d4, Popdc2, Coq7,
Scn7a, Col14a1, Cuta, Coq10a, Col4a1, Btg2, Dnajc15, Rnpep, Ndufv2, Nrep, Rarres2, Rpl10, Uap1l1, Ppa1, Cox5a, Pla2g5, Cnn3, Trak1, Phlda1, Pcolce, Psme2, Myh9, Ostf1, Itgbl1, Akt1,
Ltap1, Rbp1, Ehd2, Trim35, Tubb5, Inpp5a, Plpp7, Hopx, Pmp22, Tnfsf12, RT1-Da, Kcna2, Ldhal1, Card19, Col5a3, Bola1, Galnt2, Ccdc141, Cdh13, Nek7, Cox10, Sert1, Tppp3, Rps8, Ccdc80,
Snrnp27, Scn1b, Rps19, Ankrd9, Rps17, Pgam1, Fhl2, Dsp, Col6a1, C1h19orf81, Tpm1, Macrod1, Wipf1, Dpp4, Use1, Hacd1, Hmga2, Flna, Coa5, Vegfa, Plec, Rpl32, Tacr1, Podxl, Apln,
Rps6, Rpl39, Atp5mc1, Htra1, Atf3, Tuba1b, Rpsa, Btbd1, Mmp15, Rfx7, Dcn, Cxxc5, Slc25a3, Uqcrc2, Prkra, Rpl10a, RGD1561181, Rps3a, Chchd3, Cycs, Phospho1, Lum, Ehd4, Ctnnal1, Doc2g,
Bsg, Plk2, Mrps23, C18h18orf32, Hspa8, Dyrk2, Golga7, Rab3a, Tmem82, Akr1b1, Mrpl18, Hspe1, Acy1, Pdk1, Ndufb8, Tfrc, Marcksl1, Ywhah, Smpd1, Lama4, Cox6a2, Rac1, Mmp2, P4hb, Nme2,
Mavs, Prkar1a, Psmd2, Plcg1, Vegfb, Acta1, Phldb1, Nedd4, Ugp2, Jtb, Ckm, Gask1b, Arhgap21, Cd48, Col4a5, LOC100910973, Slc2a4, Man1c1, Gja1, Nptxr, Selenof, Osbpl9, Clu, Inhbe, Ndufaf8,
Hspa5, Htra3, Nlgn2, Tle5, Sln, Schip1, Loxl1, Psmb10, Cavin2, Depp1, Mrpl17

Set: Dexamethasone-1 mg/kg in Corn Oil-Rat-Heart-5d
